Organism: Homo sapiens
Source: Enrichr library LINCS L1000 Chem Pert
Set type: genes differentially expressed after treatment with a drug or compound
Resource: https://clue.io/

Up-regulated or higher (78):
ABI2 ADAMTS7 ADH5 AHCYL2 ALAS1 APEH ARHGAP28 ATP6V0A1 ATP6V0E1 CA12 CALCRL CBFA2T2 CCDC91 CDC14B CEP72 CKB CLTA CMPK1 CNOT8 CNPPD1 COL1A1 COPS7B CYLD ECH1 EID1
ENDOU ENPP1 EPS15 ESR1 EVI5 FASTKD1 FKBP14 FXYD5 HACL2 HBB HLF HLTF HNRNPA3 HUNK HUS1 IFT81 IGFBP1 IGFBP2 IMPG1 ITCH JUN KAZALD1 KCNMA1 KIR3DL1 KRT16
L1CAM LHCGR MOG NAXD NOP14-AS1 NRP1 NRXN2 P2RY13 PAPPA2 PDE4DIP PHC1 PLPP1 PPFIBP2 PPIA PRKCI PTPN22 RNF19A SHTN1 SIRT3 SLC35F2 TBC1D1 TCF12 TCP10L3 TCTN1 TNFAIP8
XK ZC3H7B ZNF329

Down-regulated or lower (68):
ADH7, AGL, AICDA, AIF1, ALMS1, AMACR, AP2B1, AP3S2, APPBP2, ARHGAP15, ATP6V1D, ATXN7L1, BABAM2, BBS9, BHLHE40, BICD2, BNC1, BNC2, CALM1, CAPZB, CASKIN2, CASP3, CCDC25, CCZ1, CD33,
CEP57, CHIC2, COPB2, CORO1A, CRYZ, DIAPH2-AS1, DIP2A, DUSP7, EHD1, ELOVL1, EML3, EPRS1, FMO2, FOXG1, GFI1B, GJA5, GNPDA1, GYPA, HSPH1, ICAM3, IGHM, IL1B, KDSR, LSM14A, MELK,
NIT1, NR4A3, PCM1, PHKB, PRKAR1B, PTPRK, RNH1, SMC3, TBC1D31, TSPAN6, TWF2, ZNF783, ZNF787, ZNF79, ZNF862, ZNHIT2, ZNHIT3, ZNHIT6

Set: CPC006 DV90 6H-dorsomorphin dihydrochloride-10.0
